# BRD-K09602097_-666_A549_24.0_h_10.0_um

Organism: Homo sapiens
Source: Harmonizome dataset LINCS L1000 CMAP Signatures of Differentially Expressed Genes for Small Molecules
Set type: small molecule perturbation
Association: gene-small molecule associations by differential expression of gene following small molecule perturbation
Measurement: gene expression by L1000 assay

Increased expression (70):
1060P11.3, ADI1, ARG2, ASCL1, ATP2A3, BEX4, C1QA, CADM1, CASP10, CD14, CD40, CDC50B, CEACAM7, CKB, COL11A1, COL9A2, CPB1, CYP4B1, DCN, DENND1B, DLK1, EDN1, ESR1, EXOSC4, FCGBP,
FTH1, GASK1B, GULP1, HYOU1, JCHAIN, KLK5, KRT19, KRT23, LCN2, LGALS8, LTF, LUM, MEIS2, MMP2, MPZL2, MUC16, MXRA5, NR4A2, NXN, PAFAH1B1, PCP4, PEG10, PLEKHM1, PLK2, PRKX,
RAB25, RFTN1, RGCC, RTN2, S100A8, SC5D, SCGB1D2, SCGB2A1, SLC11A2, SNX7, SULF1, SUPV3L1, TAGLN, TBC1D9, TIMP3, TMEM158, TNNC1, TPD52L1, UBE2J1, VTCN1

Decreased expression (65):
ADH5, BMERB1, SLIRP, C1S, AKR1C3, STX1A, TNC, EPS8, NUDT9, SMAD3, SORBS3, JARID2, FGFR4, HMG20B, NFIB, KLHL9, AHNAK2, DDX10, HOXC6, LAMC1, FABP5, CH25H, SASH1, TCIM, XPO7,
CXCL5, ALDH3A1, ABHD4, RNF167, BASP1, SELL, CXCL14, TBC1D31, KLF4, AKR1C2, PCOLCE2, SLC4A4, GATM, IFI27, TSPAN3, FLRT3, REG3A, SPTBN1, CTSC, SPATS2L, HTRA1, PLBD1, FOLR1, TGFBI, TIMP4,
PPARG, AQP3, ZBTB20, TFPI, GSTA4, TRIP6, SKAP2, TMEM100, AKR1C1, LSM5, FASN, STOM, FKBP11, PSMD4, ADIRF
